Wwp2 Pathological Modulating Smad2 GSE130468 1
Mus musculus, Enrichr library RNAseq Automatic GEO Signatures Mouse

Study: GSE130468
Set type: genes differentially expressed between conditions of a GEO RNA-seq study

Up-regulated or higher (250):
1700113H08Rik 2010001K21Rik 4933406P04Rik A530016L24Rik Acot6 Afap1l1 Agpat2 Agtr1a Ankrd55 Anln Anp32a Aqp4 Arhgap19 Arrdc4 Art4 Aspm Aurka Aurkb B2m Bbof1 BC023105 Bcl2l11 Bfar Birc5 Bmf
Bub1b Bud13 C87436 Cabyr Ccdc181 Ccna2 Ccnb1 Ccnb2 Ccnf Cd52 Cdc20 Cdca3 Cdca5 Cdca8 Cdh20 Cdk2ap1rt Cdkn2d Celsr3 Cenpe Cep128 Cep55 Cep78 Cfap68 Chaf1a Cirsr
Ckap2 Ckap2l Clmb Cma1 Cmtm8 Cpa3 Ctsl Ctss Dbf4 Dcaf4 Dek Depp1 Dhrs13 Dixdc1 Dnai7 Dnajb1 Dnajc2 Dtl Dusp23 Egflam Emilin2 Espl1 F11r Faap24 Fam13c
Fam181b Fam186a Fanca Fbxo31 Fdft1 Fgf7 Fign Fmr1nb Fndc5 Foxm1 Foxo1 Foxo6 Frat2 Galnt10 Gbp2 Gcnt2 Glb1 Gm10051 Gm10638 Gm11249 Gm12416 Gm13340 Gm13341 Gm19680 Gm20482
Gm2546 Gm28557 Gm5619 Gm7808 Gm9522 Gstm2 Gsto2 Gusb Gvin-ps4 H2bc6 Havcr2 Helt Heph Hlcs Hoxa4 Icam4 Ift22 Iigp1 Il4 Iqgap3 Irak1bp1 Irf9 Irgm1 Itpripl1 Kif11
Kif18b Kif20a Kif20b Kif23 Kif28 Kif2c Kif4 Klhl33 Knstrn Lgals3bp Lrat Lrg1 Lrrc61 Ly6e Ly86 Map2k6 Map3k15 Mcm4 Melk Mest Mis12 Misp3 Mki67 Morn1 Mrnip
Msh2 mt-Atp6 mt-Co1 mt-Cytb mt-Nd1 mt-Nd4 mt-Nd6 Mtmr10 Mtmr14 Mxd1 Mylip Myom3 Ncapg Ncapg2 Ndc80 Nek2 Nemp1 Nos1 Nrn1 Nubpl Nudt21 Nuf2 Nusap1 Ocln Optc
P2ry10 Pacc1 Pals2 Phf19 Pierce2 Pim3 Pimreg Pir Plac9 Plcb1 Plcl2 Plk1 Prc1 Prcp Prxl2a Qng1 Rab37 Rab3d Racgap1 Rasd2 Rasgrf2 Rbmx2 Rcn1 Rdh9 Rgs2
Rit1 Rnf144a Rnf17 Rnf222 Rnf227 Rph3al Rpl21-ps10 Rps2-ps6 Rrm1 Rrm2 Rtcb Sack1d Septin6 Sgo1 Six1 Slc15a2 Slc2a9 Smc4 Spag5 Spdl1 Stk39 Stmn1 Tasl Tcf23 Tedc1
Tent5b Tlx1 Tmem252 Tmem71 Tmem86a Tmie Tnfrsf19 Top2a Tpsb2 Tpx2 Trim25 Tssk1 Tst Ttc38 Tyw1 Ube2c Uhrf1 Usp43 Uvrag Wrap53 Xcr1 Yy2 Zdhhc15 Zfp583 Zfp747

Down-regulated or lower (249):
Nmd3, Qtrt2, Leng8, Prcd, Trmt61a, Creb3l1, Gcgr, Gm21451, Tnf, Cyp2e1, Pon1, Apba1, Hbegf, Armcx2, Blk, Trf, Capza1-ps1, Arvcf, Nmrk2, Pdcd7, Ahsg, Pzp2, Aldob, Ddi2, Prg4,
Ltbp2, Creb5, Ttll11, Xrcc3, B3galt2, A4galt, Wwp2, Slc7a5, Nuak1, Pcdhb12, Sirt6, Thbs4, Tbc1d25, Ereg, Snapc3, Adamtsl5, Aldh3a1, Ackr3, AA414768, Kctd11, Rusc2, Cacna1g, Npr3, Map1a, Igsf9,
Pim1, Abca4, Nr1i3, Poglut2, Tra2b, Gldc, Aox3, Slc1a1, S100a7a, Itih2, Gm12537, Itih3, Sgms2, Acsl6, Msmo1, Medag, Tlr5, Fgf6, Sft2d1, Pnisr, Lrrn1, Baiap2l1, Ccn1, Ccn4, Slc22a4,
Tnfrsf12a, Serpina10, Rbm14, Myoc, Rtl5, Thbs1, Cnih2, Otud1, Ephb3, Hrk, Adam8, Rbm26, Tgfb2, Serpinb8, Myc, Dusp8, Alkbh1, Vegfa, Frmd5, Zfp708, Slc8a2, Adcy7, Bambi, Tfr2, Stac,
Zw10, Dlg4, Gdf15, Nelfa, Sgsm1, H2-Q10, Zfp628, Ccr10, Ftcd, Egr1, Angptl7, Ulk3, Atxn2l, Xirp1, Cog1, Picalm, Zfp729a, Gm4294, Gnl3, Col12a1, Dipk2a, Spsb4, Zfp985, Gpm6a, Hsp25-ps1,
Pinx1, Ccdc17, Selenbp2, Tyw5, Abra, 2310057M21Rik, Scd1, Mmp13, Baiap2, Ly6c2, Ptgs2, Egr2, Gcnt1, Nppb, Stx11, Ankrd23, Fetub, Gm20683, Prdm1, Dcun1d3, Crlf1, Syndig1, Dusp6, Adgre4, Wsb1,
Gorab, Slc36a2, Nat8f2, Noc3l, Arhgef40, Capn15, Rtkn, Scaf1, Nolc1, Gdf9, Dnai4, Pank4, Heatr1, Dok7, Ccl2, Rab33b, Rims4, Tmem198, Slc22a1, Gm12033, Stox2, B4galt7, Alg12, Wnt2b, Mogat2,
Exoc3l2, Grhl1, Hsf2, Msmp, Orc1, Gas2l3, Synpo2l, Taf9, Ass1, Kif5c, Wnt9b, Pprc1, Tada1, Egr3, Cry1, Med7, Zcchc10, Spp1, Rcan1, Ttpa, Phgdh, Gm9800, Shb, Rorb, Slc26a1,
Gm6210, Atp6v0a4, Rasl11b, Slc38a2, 1500009L16Rik, Fndc9, Gapdhs, N4bp2l2, Aopep, Tdo2, Dnajb5, Gm10382, Gmcl1, Trim16, Col8a2, Ccn2, Zup1, Rab30, Mgam, Aldh8a1, Srsf10, Pcdhga3, Comp, Pdia4, Syvn1,
Mmp12, Cmah, Inpp5j, Acat3, Unc5c, Star, Npas2, Prkag3, Ppwd1, Slc25a36, Piezo2, Plcxd2, Syt5, Fbxl18, Anxa9, Gm17546, Alox5, Enah, Hs3st3b1, Pdgfc, Mkrn3, Sel1l3, Fchsd1, Hsd17b14
